# BRD-K49707067

Organism: Homo sapiens
Source: Harmonizome dataset LINCS L1000 CMAP Chemical Perturbation Consensus Signatures
Set type: small molecule perturbation
Association: gene-small molecule associations by differential expression of gene following small molecule perturbation
Measurement: gene expression by L1000 assay

Increased expression (226):
FAT1, IKBKB, MAGI2, SNX13, CACNA1D, ARNT2, SFI1, NPHS2, PBX1, GSAP, SNUPN, PCLO, DRAM1, CREB3L2, ABCA3, ADAT1, FARP1, UMOD, LYRM1, PRPSAP2, ZBTB24, SLC24A1, SLC12A3, PLPP2, RUFY3,
KCNA4, ACTR3B, KRT8, TMEM134, GGA2, QTGAL, CASC3, IKBKE, AMD1, WWC1, GLRB, BDNF, SLC12A1, VPS9D1, CYBC1, MAGEF1, CLXN, KCNN2, NETO2, BMP2K, RANBP17, TTC19, TNFAIP8, PPP1R9A, TTC23,
SDR39U1, LINC00472, PNMT, PLCL1, LRRK1, VAMP4, PDSS2, AQP2, FAM114A1, TERF2, IGSF9B, TRADD, CBY1, AKT3, PPFIBP2, LUZP2, RPS17, CSPP1, LMF1, PPCDC, POGLUT1, ALG13, TRIP4, MRPS14, POLD3,
EEF1AKMT3, DENND4A, MINAR1, JMJD7, WDFY3, ATP8B4, HEATR3, SNU13, FHIT, TUBGCP5, TMCO6, ULK2, UBE2J1, ZFAND6, NDNF, NSMAF, MICAL1, TAS2R3, SLC35E3, CDKL1, ZNF767P, TRPV6, LRCH3, NEAT1, FCGR2A,
DET1, METTL1, FAM204A, PPARGC1A, IL1B, ATAD2B, POLE2, TRAPPC11, KATNBL1, SLC22A6, APRT, MCM6, GK3, ASMT, IQCH, MUC1, CPM, RIC3, LRIG2, C1QB, PKDREJ, MKS1, H1-0, ANAPC13, PEX11A,
ANKRD11, PROM1, PTPRM, TTC12, ICE2, MFSD1, TMEM63A, TMEM186, GRIA3, RBM47, GALC, ITGA2B, MFSD6, RFPL3, ZNF133, DNAL4, SUGP2, MOCOS, PCCB, LRRN2, PDZK1IP1, LIMCH1, SLC4A4, HDDC2, TIMM13,
MYO9A, PON2, HAUS4, TMC6, MRPS11, DDO, OLIG2, FAM174B, CARD9, IL17RB, CEBPD, SIRAL2, LOC155060, WDR45B, DEPDC5, NUDT6, SCN3A, SPAG16, CCSER2, ZNF280D, GPHN, TMEM231, WNT8B, NEMF, LARP4B,
SLC25A12, ELMO3, DOCK3, MRPL46, COMMD4, NXT2, HEMK1, RBM28, IFT38, PIN4, PRKG2, MDM2, TM4SF1, LAD1, WDR73, ACOT11, GSDME, NSMCE4A, LPP, TUBAL3, DYNC2I1, CCL13, AKR7A2, SAV1, MYO5C,
ESR2, SAXO6, STX4, LDLRAD4, CSF2RB, EGFL7, PFKFB2, GOLGB1, MET, PODXL, GATAD1, HS2ST1, CRACDL, ENOSF1, KRT7, QSOX1, TSPOAP1, TTI1, TCEAL9, KAT6B, MACROH2A1, CD28, RPP38, PPCS, DRG1,
PLA2G7

Decreased expression (247):
ZNF395 AGL FEZ1 ZC3H13 PBRM1 ABCB4 PSMD5 PRDX2 CSRP3 PROSER1 MYL2 TUBA1C MYL11 CCN5 SLC6A15 UCHL3 CALHM2 TNNC2 PAX7 SLC35D1 HSDL2 COPS8 TIMM22 SOCS7 ZBTB18
SNED1 FXYD1 RDH16 ZFTRAF1 KPNA3 CDO1 ATP2A2 MICA ATXN2L KLK11 POU3F1 CHD1 RPIA ZC3H3 DHX34 MAB21L2 UFM1 IFI44 TACR3 YKT6 ELOC FNDC4 COMP ABCD3 OAS2
MYO1D ACSL3 LZTS1 EPYC OTC SNN ACTN2 PPP6C AKR1C2 SOX21 MATN3 SLC20A1 CKM F7 RFXAP SLC35C1 A1CF OR1A2 FGF18 CBLB TPM3 HTRA1 SH3BP1 GCK BAK1
CYP1A1 MED4 DCAF4 CTSD AGXT ART1 GYS2 LFNG HNRNPUL2 PRPF40A ETNK2 IFITM1 PREX2 SERPINF1 ZNF324 IGFBP2 MAST1 FHL1 CRLF1 SULT2A1 ARL4D TENT5A APOC3 LYPD3 HTR3B
SIRT2 PLA2G5 AURKC MYOT PPP1CC RARA MLXIPL ACTN3 CEP85 EPAS1 COL8A1 PRRG3 MYH7 CHPF CLPTM1 SERPINC1 AOC1 PDCD2 TNNT3 DNAH17 TNNI2 DISC1 SLC38A4 CCL16 HMGCR
TSPAN32 CERT1 DNAJB5 ATP2A1 SLC67A2 ALAS1 ARG1 SIX1 GAS7 TNFRSF1B SAMHD1 CUL3 GHRHR NDUFA8 COL10A1 ADIPOR1 SLC17A4 SLN ATP5MC1 PBX3 CPN2 COX5B TUBB3 MICB RMDN3
PLPPR2 NTN1 GPC4 SRPX2 ATP7B GFRA2 PRG4 MYH2 DSCAM TMEM259 ACTA1 STX10 HRC TM9SF4 GPR135 CHRNE SLC29A3 TRAFD1 CSNK2B MTDH CASP7 PREP SSBP3 SLC28A3 PSTPIP1
MAP2K3 ASB6 PDE6G ERICH1 PFKFB1 ADH1C C8B FZD8 NR1I2 SAR1B SHROOM2 AP3S1 MARK2 GPR35 SPARC PYGM MAPRE3 SSUH2 CHST7 HAL APOA1 THEMIS2 DKKL1 CYP2C9 AHCTF1
BAZ2A SSTR4 RMND5A CAB39 UBE2M BID SLC9A3 HS6ST1 MN1 FOXO1 ATP5IF1 EGR1 PPP2R2A BMP15 RAB14 YWHAZ HCRT RARG FAU HDAC1 CD70 IRF4 MMP17 TANC2 TFPT
CD1D ACTR3 LPO OXT PDPN MCC PRKACA MYOZ1 TDO2 GRP KLK13 ISG15 ATOH1 MYOZ2 PPAT FAF2 AKT2 MAL GNMT CAPN10 AKR1C1 SERPIND1
